Gene list: clozapine-1170
Species: Homo sapiens
Database: Harmonizome dataset CMAP Signatures of Differentially Expressed Genes for Small Molecules
Set type: small molecule perturbation
Association: gene-small molecule associations by differential expression of gene following small molecule perturbation
Measurement: gene expression by microarray

Increased expression (98):
- VPS13B (vacuolar protein sorting 13 homolog B)
- SOAT1 (sterol O-acyltransferase 1)
- EPHA4 (EPH receptor A4)
- MAP2K4 (mitogen-activated protein kinase kinase 4)
- NDST1 (N-deacetylase and N-sulfotransferase 1)
- BTG2 (BTG anti-proliferation factor 2)
- APBB2 (amyloid beta precursor protein binding family B member 2)
- ARHGAP1 (Rho GTPase activating protein 1)
- LILRB3 (leukocyte immunoglobulin like receptor B3)
- IQSEC2 (IQ motif and Sec7 domain ArfGEF 2)
- STAM2 (signal transducing adaptor molecule 2)
- TRA (T cell receptor alpha locus)
- NOL3 (nucleolar protein 3)
- SLC16A3 (solute carrier family 16 member 3)
- MSRB2 (methionine sulfoxide reductase B2)
- GLYR1 (glyoxylate reductase 1 homolog)
- PTAFR (platelet activating factor receptor)
- RGS14 (regulator of G protein signaling 14)
- CLCN5 (Cl-/H+ antiporter 5)
- BLTP1 (bridge-like lipid transfer protein family member 1)
- CD79B (CD79b molecule)
- ASPSCR1 (ASPSCR1 tether for SLC2A4, UBX domain containing)
- SEC24D (SEC24 homolog D, COPII component)
- REEP4 (receptor accessory protein 4)
- TNS1 (tensin 1)
- MAN1C1 (mannosidase alpha class 1C member 1)
- MCOLN1 (mucolipin TRP cation channel 1)
- ACOX1 (acyl-CoA oxidase 1)
- ERAP2 (endoplasmic reticulum aminopeptidase 2)
- ZNF552 (zinc finger protein 552)
- MYO1B (myosin IB)
- PSEN2 (presenilin 2)
- WDR33 (WD repeat domain 33)
- ZNF224 (zinc finger protein 224)
- PDIA2 (protein disulfide isomerase family A member 2)
- APP (amyloid beta precursor protein)
- LILRB4 (leukocyte immunoglobulin like receptor B4)
- EPHX1 (epoxide hydrolase 1)
- TNNT1 (troponin T1, slow skeletal type)
- C1orf56 (chromosome 1 open reading frame 56)
- NINJ2 (ninjurin 2)
- LINC02249 (long independently transcribed non-coding RNA 2249)
- PSEN1 (presenilin 1)
- HSDL2 (hydroxysteroid dehydrogenase like 2)
- ELL (elongation factor for RNA polymerase II)
- MCL1 (MCL1 apoptosis regulator, BCL2 family member)
- RDH11 (retinol dehydrogenase 11)
- ARMC6 (armadillo repeat containing 6)
- IL1RN (interleukin 1 receptor antagonist)
- STK17A (serine/threonine kinase 17a)
- GDPD3 (glycerophosphodiester phosphodiesterase domain containing 3)
- STARD3 (StAR related lipid transfer domain containing 3)
- DNAJC1 (DnaJ heat shock protein family (Hsp40) member C1)
- EEF2KMT (eukaryotic elongation factor 2 lysine methyltransferase)
- IKBKB (inhibitor of nuclear factor kappa B kinase subunit beta)
- AREG (amphiregulin)
- GTF3C2 (general transcription factor IIIC subunit 2)
- SRPK3 (SRSF protein kinase 3)
- ADARB1 (adenosine deaminase RNA specific B1)
- CEP290 (centrosomal protein 290)
- ZBTB43 (zinc finger and BTB domain containing 43)
- INO80B (INO80 complex subunit B)
- ARL2BP (ARF like GTPase 2 binding protein)
- ATP6V0A1 (ATPase H+ transporting V0 subunit a1)
- MFSD11 (major facilitator superfamily domain containing 11)
- CRK (CRK proto-oncogene, adaptor protein)
- UBOX5 (U-box domain containing 5)
- CACNB1 (calcium voltage-gated channel auxiliary subunit beta 1)
- NR4A1 (nuclear receptor subfamily 4 group A member 1)
- MAP2K5 (mitogen-activated protein kinase kinase 5)
- WAPL (WAPL cohesin release factor)
- ALS2CL (ALS2 C-terminal like)
- PTBP3 (polypyrimidine tract binding protein 3)
- TULP3 (TUB like protein 3)
- RUNX1 (RUNX family transcription factor 1)
- SH3GL1 (SH3 domain containing GRB2 like 1, endophilin A2)
- POLR2D (RNA polymerase II subunit D)
- DGKA (diacylglycerol kinase alpha)
- SHB (SH2 domain containing adaptor protein B)
- IL24 (interleukin 24)
- NR4A3 (nuclear receptor subfamily 4 group A member 3)
- SOX12 (SRY-box transcription factor 12)
- KIAA0753 (KIAA0753)
- PTGER4 (prostaglandin E receptor 4)
- CYP1A2 (cytochrome P450 family 1 subfamily A member 2)
- SNAPC5 (small nuclear RNA activating complex polypeptide 5)
- EYA3 (EYA transcriptional coactivator and phosphatase 3)
- CTSB (cathepsin B)
- FLI1 (Fli-1 proto-oncogene, ETS transcription factor)
- TCF7L2 (transcription factor 7 like 2)
- RIPK1 (receptor interacting serine/threonine kinase 1)
- SRSF7 (serine and arginine rich splicing factor 7)
- NOP16 (NOP16 nucleolar protein)
- PAM (peptidylglycine alpha-amidating monooxygenase)
- NLK (nemo like kinase)
- TRAF1 (TNF receptor associated factor 1)
- FH (fumarate hydratase)
- OSGEPL1 (O-sialoglycoprotein endopeptidase like 1)

Decreased expression (99):
TSPAN13 GPR22 FAM204A CEP97 ITGAX SALL2 RGS19 MRTFB MUL1 RECQL4 TERT THOC1 TRPV2 ERCC6L TMA7 ARFGAP1 SETD6 MPC1 RFC4 ZNF7 ASPN DECR2 CHMP1A WT1-AS BICRA
INAVA ZNF74 FPGS CFAP44 MAPKAP1 SGTA OPA3 ACAD10 SLC9A1 CD1D VILL CRIP1 UBXN6 ATAD2B CLSPN CYSLTR1 GTF2H3 BAHD1 TRIM45 CDKN2D KLHL21 ANKRD13C-DT CLEC4E TOR3A SAMD9
CTNNBIP1 ZNF580 PGM1 SCRN3 PNOC IL4R C1orf21 URM1 KATNIP BAK1 APOBR TPCN1 ATP8B1 ITGA2 PPP3R1 TUBGCP5 PLA2G15 ZNF665 PLIN3 GPR65 TBX19 TSPYL2 PPDPF TNFSF13 BRPF1
TM7SF3 STX17 ATXN2 LRRC42 DYM COG4 MCUB MYL5 RTL10 GNG11 HDAC5 VANGL1 HELZ DOLK LIMD2 SMAD7 ZNF816 C8orf44 PGPEP1 SIPA1 TMEM127 FAM53B TNRC6B CCNJ
